NAB1
Homo sapiens, Harmonizome dataset CM4AI KOLF21J CRISPRi Gene Perturbation Atlas

NGFI-A binding protein 1 (EGR1 binding protein 1).  (NCBI Entrez Gene Database, 4664)

Set type: gene perturbation
Association: gene-gene perturbation associations by differential expression of gene A following perturbation of gene B
Measurement: gene expression by RNA-seq

Increased expression (239):
WEE2, FSD2, FAM86B2, TMEM88, MRC1, SBSN, IL1R1, PRR4, ARHGAP20, CATSPERH, AMER3, PLA2G4D, CERS3, RHOXF2, NGFR, KCNK4, KCNC2, KLK6, TP53AIP1, B3GNT6, H4C14, C11orf87, GNRHR, RAMP1, MAMSTR,
SLC26A4, BFSP2, SLC22A13, SPAM1, SLC26A9, MAGEB16, ATOH1, TUBB1, SLC39A12, PRDM12, FOXQ1, ATOH7, BSND, PARP3, CHRND, LRRC61, SPINK4, REN, PECAM1, ADAD2, PTGER1, TNS4, NEU4, HEPACAM2, MUSK,
SLC30A2, SMPX, S100A3, GDNF, COL8A2, UNC13C, TXNDC8, ASB17, SLC16A11, SLC9C2, C1orf162, GASK1B, TMEM271, GBP6, C3AR1, APOBEC3H, SRPK3, FOXC2, WNT16, RAB36, IMPG1, CCN4, TEX13C, SPMIP11, DRC5,
PNMA6E, WASH8P, REELD1, LOC122526780, SMIM45, CTXND1, EZHIP, TUBB8B, HTR3C, GATA1, MSX1, CBLN2, FCGR2A, GOLGA6L4, AMBP, CLEC3A, NXPE4, HAPLN2, PRB2, LIPJ, NPIPB9, SCRT2, ASIC4, GDF9, OR10AG1,
TIMD4, SAMD11, MTMR12, PGLYRP2, TSPO2, SLC12A3, APOBEC4, HABP2, CERKL, PSORS1C1, RESP18, SLC7A4, ADGRF1, CDRT15L2, NAT16, ITGB2, SCNN1D, NT5C1A, PTCRA, KLF1, DAW1, NKX6-3, SFRP4, RGR, OTC,
OR13A1, CST4, CHRNA1, OXGR1, CT55, MRLN, CHRNA6, AKR1B10, FNDC8, TRHR, IP6K3, TNN, OR3A1, DQX1, ITGB7, HS3ST6, CAPSL, ISLR, GOLGA8N, PODN, APOC4, CTAGE9, ST8SIA4, OR52N1, DMRTB1,
FOLH1, EPHB3, FAM9B, CHRNB3, COX7B2, KLLN, CPLX3, CLDN34, DRC7, CASQ2, KCTD4, KCNK16, CDCP2, OR51I2, OR14A2, SLC22A24, GALNT5, ASCL5, TEKT2, TPSB2, WNT3A, HIGD1C, CDH19, FOXE1, SYPL2,
SMIM41, MAP3K20, NRSN2, HCN2, UQCRH, ELMOD2, SENP1, GABRA6, SGK2, ETV1, BSX, CASP7, SLCO6A1, MED4, ADCK1, JSRP1, TTC12, NOMO3, PHF12, NOL4, SLC27A2, RNF139, UBA52, LMO7, TPR,
KCTD1, ZNF497, TUBGCP3, SUGT1, HOOK3, NBDY, ARID5A, RPS20, LEPROTL1, SLMAP, CBFB, TRPS1, GXYLT2, SLC66A3, GREB1, SERTAD1, NGRN, KCNH5, LRRC26, MMRN2, PIK3C2B, RBM46, TMEM204, EFCAB3, ILDR2,
KYNU, SPATA32, KCNN2, LMNB1, ABCE1, CRY2, TEAD1, SMIM30, IRAK2, PPP2R2B, HSP90AA1, TLCD5, ZNF169, DICER1

Decreased expression (132):
KCNRG, S100Z, PROB1, ABI3, MATCAP2, ZNF233, SERPINE3, SOWAHB, B3GNT9, GRIN2C, SGCG, IGF2BP2, OXER1, AGBL1, LY6G5B, PRAP1, CPLANE2, KCNMB1, AJM1, CXCL13, THSD8, SLC22A8, VIT, TMIE, PCDHA5,
IZUMO1, P2RY2, TMEM191C, OR2AG1, MEF2A, PCDHGB7, CNR2, UBAC1, MYLK3, OLFML1, ALDH3A1, PCDHGB2, CNTD1, H6PD, TMEM234, TMOD1, TIMP3, FXR2, ITGB5, APOL2, NBPF10, PLK3, TPP2, TIGD6, XKR4,
RECQL5, RPP25, TIMM23, CCDC181, ZFX, VWA2, TRIM72, ENOPH1, CORT, ZNF491, DHDH, PARVG, VPS13D, CD82, PPP2CB, SYCE1L, C19orf73, FHAD1, STON1, LIMD1, RASGEF1C, E2F7, SP110, TOP3B, SMN1,
XRCC1, SLIT3, INVS, ATXN7L3, FGD1, C12orf76, SLC2A3, SMCO2, PROKR1, PARD6A, TPT1, DCAF15, SSC5D, NOTCH4, PSMD2, BTBD3, BTNL8, PRSS53, ADCY2, FYTTD1, TENM4, SYN1, MMP24OS, NRBF2, CWC25,
NTAN1, SAMHD1, COLGALT2, GBGT1, ZNF236, H4C8, AP5S1, COL6A3, MORN4, EZR, GPN1, CEBPA, LAMTOR5, SH3PXD2B, GPRASP1, RLN1, OLFM3, CER1, WDR83, FCER1G, TNC, JUP, CHN2, E2F1, ENTPD1,
RTCA, LRFN1, RASGRP4, CCDC62, TTLL1, KIAA0513, CHCHD3
